# CPC006 MDST8 6H-curcubitacin i-10.0

Organism: Homo sapiens
Source: Enrichr library LINCS L1000 Chem Pert
Set type: genes differentially expressed after treatment with a drug or compound
Resource: https://clue.io/

Up-regulated or higher (108):
BARX1, GRID2, VWA7, MNAT1, TLCD3A, SLC25A46, PTK2B, RABL6, CES2, GREM2, BTBD3, DYNC2LI1, CCND1, BTF3P11, ASRGL1, SYNGR3, CAT, VIPAS39, PRP4K, AMPD3, DERA, ATP6V0C, GAPDH, GYS1, KLHL27,
EDA, KATNA1, CDH3, JPT2, ACTL7B, ARID5A, BIRC5, ERBB3, RBM15B, UBE2C, CLEC4A, HIGD2A, CCL25, GTSE1, SNCA, CCHCR1, C2CD5, FSHR, EPOR, GUCY1B1, HCG4B, ADH5, INPP4A, APOOL, APC,
SNTB2, SPTAN1, MBD3, HIGD1B, DUSP14, CROCC, ANO2, C5, CBLL1, CDC25B, DICER1, FMO2, HSD17B11, MAIP1, SPACA9, COL8A2, COL1A1, ETHE1, AAGAB, NREP, CCDC81, E2F2, HSP90B1, PKP3, CHRNG,
CDC42, ADCY2, IPPK, ANP32A, ACTB, CYP2W1, ASPN, PPARG, NOS3, PLA2G2E, CEP135, RASGRP2, CYP17A1, CTNND2, ERLIN1, TM4SF1, CDHR1, ANKMY1, CIB2, CASP1, FBXL12, UBQLN2, ADIPOR1, HNRNPH2, CPA4,
CRKL, SEC61A2, LOXL1, RSU1, TRIM13, PGRMC1, CCDC25, XK

Down-regulated or lower (84):
ZNF862, BCKDHB, ADAM3A, CHD8, ALOX12, AGGF1, CNOT4, COX5B, ATF1, ETF1, CYP4A11, IGFALS, ADAM5, XBP1, IGF1R, CD27, SATB1, EPHX2, AHNAK, KBTBD11, ANO10, AKAP13, ATP6V1D, HMGA2, MSH6,
IREB2, GUCY1A2, ARHGEF4, ACTR5, STAT5B, TAF6, NRG1, BAHCC1, GGA2, DPF2, BCL7A, FGA, LDB3, GP2, CDC16, CLSTN1, RUVBL1, NRIP3, PDE4DIP, CACNA1I, LGR5, ALDH4A1, NALF2, COL4A3, ITPR1,
ABCE1, EXOG, CALHM2, NUBP2, H2AC4, EID1, DPYD, BCL6, CLTA, IL6ST, KIR3DL1, COPZ1, HNRNPH3, FKBP4, ACAA2, ID4, LOC100508797, NCK2, LHCGR, GYG2, CEP170, LDHC, DKK3, TPI1, ENOPH1,
HOXA11, NPAS2, CCNK, CPA2, CLDN11, EED, H2AC6, LPCAT4, ITCH
